BRD-A45498368_WYE-125132_HCC515_24_h_0.04_um
Homo sapiens, Harmonizome dataset LINCS L1000 CMAP Signatures of Differentially Expressed Genes for Small Molecules

Set type: small molecule perturbation
Association: gene-small molecule associations by differential expression of gene following small molecule perturbation
Measurement: gene expression by L1000 assay

Increased expression (82):
- 1060P11.3
- ABCC3 (ATP binding cassette subfamily C member 3)
- AHNAK2 (AHNAK nucleoprotein 2)
- AMOTL2 (angiomotin like 2)
- AOPEP (aminopeptidase O (putative))
- APEX1 (apurinic/apyrimidinic endodeoxyribonuclease 1)
- CAMLG (calcium modulating ligand)
- CAST (calpastatin)
- CCN1 (cellular communication network factor 1)
- CCN2 (cellular communication network factor 2)
- CCNB1IP1 (cyclin B1 interacting protein 1)
- CD9 (CD9 molecule)
- CFD (complement factor D)
- CLEC11A (C-type lectin domain containing 11A)
- CRIP1 (cysteine rich protein 1)
- DUSP6 (dual specificity phosphatase 6)
- EDEM1 (ER degradation enhancing alpha-mannosidase like protein 1)
- EIF4B (eukaryotic translation initiation factor 4B)
- EPHA3 (EPH receptor A3)
- F13A1 (coagulation factor XIII A chain)
- FOXO4 (forkhead box O4)
- GAS6 (growth arrest specific 6)
- GATAD1 (GATA zinc finger domain containing 1)
- GOLGA8H (golgin A8 family member H)
- GPX3 (glutathione peroxidase 3)
- H2AC6 (H2A clustered histone 6)
- HBP1 (HMG-box transcription factor 1)
- HOXC6 (homeobox C6)
- HSD17B11 (hydroxysteroid 17-beta dehydrogenase 11)
- IFI6 (interferon alpha inducible protein 6)
- IGBP1 (immunoglobulin binding protein 1)
- IGHD (immunoglobulin heavy constant delta)
- IGKC (immunoglobulin kappa constant)
- IGKV1-5 (immunoglobulin kappa variable 1-5)
- IGKV3-20 (immunoglobulin kappa variable 3-20)
- IGKV4-1 (immunoglobulin kappa variable 4-1)
- IGLJ3 (immunoglobulin lambda joining 3)
- IMPDH2 (inosine monophosphate dehydrogenase 2)
- ITGA3 (integrin subunit alpha 3)
- JUP (junction plakoglobin)
- KCNN4 (potassium calcium-activated channel subfamily N member 4)
- KLF6 (KLF transcription factor 6)
- KRT7 (keratin 7)
- LAMB2 (laminin subunit beta 2)
- LETMD1 (LETM1 domain containing 1)
- LTBP3 (latent transforming growth factor beta binding protein 3)
- MAF (MAF bZIP transcription factor)
- MAFF (MAF bZIP transcription factor F)
- MAPK8IP2 (mitogen-activated protein kinase 8 interacting protein 2)
- NCK1 (NCK adaptor protein 1)
- NEAT1 (nuclear paraspeckle assembly transcript 1)
- NEFL (neurofilament light chain)
- NOP53 (NOP53 ribosome biogenesis factor)
- NPEPL1 (aminopeptidase like 1)
- P4HTM (prolyl 4-hydroxylase, transmembrane)
- PDGFD (platelet derived growth factor D)
- PDZK1IP1 (PDZK1 interacting protein 1)
- PLAU (plasminogen activator, urokinase)
- PLK2 (polo like kinase 2)
- PPL (periplakin)
- RBM3 (RNA binding motif protein 3)
- RIOK3 (RIO kinase 3)
- RSRP1 (arginine and serine rich protein 1)
- S100P (S100 calcium binding protein P)
- SAT1 (spermidine/spermine N1-acetyltransferase 1)
- SCNN1A (sodium channel epithelial 1 subunit alpha)
- SH3BGRL (SH3 domain binding glutamate rich protein like)
- SKAP2 (src kinase associated phosphoprotein 2)
- SLC25A6 (solute carrier family 25 member 6)
- SLC7A11 (solute carrier family 7 member 11)
- SMAD3 (SMAD family member 3)
- SNHG32 (small nucleolar RNA host gene 32)
- SPAG9 (sperm associated antigen 9)
- TCTA (T cell leukemia translocation altered)
- TFPI (tissue factor pathway inhibitor)
- TNFAIP2 (TNF alpha induced protein 2)
- TPP1 (tripeptidyl peptidase 1)
- TSC22D3 (TSC22 domain family member 3)
- TSPAN4 (tetraspanin 4)
- VAMP1 (vesicle associated membrane protein 1)
- VCAN (versican)
- YBX3 (Y-box binding protein 3)

Decreased expression (51):
EED, TUBG1, MMP12, TRIP13, TYMS, CDC25A, DUSP2, XK, LMNB1, GPC3, PSPH, AK4, CCNF, ABHD6, IL13RA2, TFRC, IGFBP3, ADRB2, ALDH1A1, SERPINA5, IL32, SLC43A3, DDIT4, ITM2A, G0S2,
STK10, RAD51, ALB, RRM2, MYBL2, FABP1, UGT2B28, USP6NL, PLAC8, ICMT, DTL, CA2, RGS2, PLCL2, CCL2, MAOB, NES, TF, MCM10, MYLK, LTF, FABP5, POLE2, FEN1, SLC27A2,
CEACAM1
